Organism: Mus musculus
Source: Enrichr library TF Perturbations Followed by Expression
Set type: genes differentially expressed after knockdown, knockout, mutation or overexpression of the named gene
Resource: http://www.ncbi.nlm.nih.gov/geo/

Up-regulated or higher (408):
Abce1 Acp5 Acsl5 Adam8 Adi1 Adig Adipoq Adpgk Adrb3 Adsl Afg2a Ak4 Alas2 Alox15 Amy1 Ankrd28 Anp32b Anxa1 Anxa2 Apbb1ip Apex1 Arhgef3 B2m B4galnt1 Bcap29
Bcl6 Bhlhe40 Bid Bmi1 Bzw1 Bzw2 C3 C4a Carm1 Casp1 Casp4 Cavin2 Ccdc80 Ccl2 Ccl5 Ccl7 Ccr1 Cct8 Cd14 Cd19 Cd22 Cd302 Cd48 Cd52 Cd53
Cd55 Cd5l Cd72 Cd74 Cd79b Cd8b1 Cdca7 Cdk18 Cdo1 Cdv3 Cebpb Cebpd Cebpz Cel Cela1 Cela2a Cfd Cfh Cfp Ch25h Chpt1 Cidec Cinp Cipc Clca1
Clec3b Clec4d Clic1 Clic4 Clip4 Clps Clu Coch Cp Creg1 Crtap Cse1l Csf1 Cstf2 Ctrb1 Ctrl Ctse Ctsh Ctss Cuzd1 Cxcl1 Cxcl12 Cxcl13 Cxcl2 Cxcl5
Cyp1b1 Cyp2e1 Cytip Dbi Dcn Ddhd2 Ddx51 Dmbt1 Dnaaf10 Dnajc2 Dnttip2 Dock2 Dock5 Dusp1 Ebna1bp2 Egln1 Egr2 Eif1 Eif2s1 Eif3a Eif4ebp1 Elovl6 Elp2 Emp1 Entpd1
Erh Errfi1 Evi2a Ezr F3 F5 Fabp4 Fasn Fas Fastkd5 Fcf1 Fcgr2b Fkbp5 Fn1 Fnbp4 Fxyd5 Gadd45b Gbp2 Gclc Gfpt2 Ggct Ggh Gmfg Gmip Gng10 Gng5
Gnpnat1 Gpam Gps1 Gsn Gstp1 Gtpbp4 Gusb H3f3b Has1 Hck Hdc Heph Hes6 Hmgb1 Hnrnpr Hp Htra1 Icam1 Id2 Ier2 Ier3 Ifi211 Ifi30 Ifrd1 Ifrd2
Imp3 Ighg3 Igkc Igkj1 Iglc2 Il15ra Il1b Il1rn Il6 Il7r Ipo7 Irf8 Isyna1 Itgb2 Itm2a Josd1 Jpt1 Kctd10 Kctd12 Klf6 Klk1 Kpna2 Las1l Lcp2 Ldha
Lgals1 Lgals3 LILRB1 Lilrb4a Litaf Lmo4 Lpl Lrg1 Lrrc58 Lrrc8a Lrrfip1 Lsm7 Lsp1 Ltb Ly86 Map3k6 Marcksl1 Mat2a Max Mcoln2 Mgst1 Mrc1 Mrps15 Mrps26 Msn
Mthfs Mxi1 Nampt Napsa Ncbp1 Ncf2 Ncf4 Nefh Nfe2l2 Nhp2 Nifk Nip7 Noct Myc Nop16 Nop2 Nop56 Npm1 Nr1d1 Nr1i3 NR1I4 Nsun2 Nup54 Nup85 Nupr1
Orm1 Osmr Otud4 Pak1ip1 Pcna Pdk1 Pdpn Pes1 Phb2 Phlda1 Phtf2 Pim3 Pla2g7 Plac8 Plbd1 Plin4 Plpp3 Pnliprp1 Pnliprp2 Pno1 Pnp Polr1e Polr2e Polr2k Pon1
Ppan Pparg Ppic Pprc1 Procr Prss2 PRSS3P1 Psat1 Psme3 Psmg2 Ptcd3 Ptdss1 Ptger4 Ptgis Ptp4a1 Ptpn13 Ptpn22 Ptx3 Rac2 Ran Rarres2 Rasa3 Rassf5 Rcan1 Reg3a
Reg3g Retreg1 Rgcc Rgs2 Ripor2 Rnase1 Rnaseh1 Zfp36 Rorc Rrp12 Rrp1b Rrs1 S100a6 S100a8 S100a9 SAA3P Selp Selplg Septin7 Serinc3 Serpinb2 Spic Serpine1 Serping1 Setd6
Sf3b6 Sh3bgrl Sinhcaf Slc10a6 Slc11a1 Slc16a1 Slc19a1 Slc1a5 Slc20a1 Slc29a2 Slc37a4 Slc39a8 Slc6a15 Slc72a1 Slpi Smoc1 Smpdl3a Snrpd1 Snrpd3 Snu13 Socs3 Sod2 Xdh Sowaha Sphk1
Sppl2b Spsb1 Srm Ssb St3gal1 St6galnac4 Strap Surf2 Sycn Taf1d Tbc1d14 Tcerg1 Tcof1 Tfb2m Tfdp1 Tff2 Tgif1 Thbd Thbs1 Timcc Timm10b Timm23 Timm9 Tkt Tle1
Tlr6 Tmem123 Tmem97 Tmsb10 Tmsb4x Tnfaip2 Tnfaip8 Tnfrsf1b Tom1l1 Tomm5 Trnt1 Tspan32 Tspan4 Tsr1 Tuba1b Tuba1c Tyrobp Tysnd1 Ube2e1 Ube2g1 Ubqln2 Uck2 Usp1 Utp4 Vcam1
Vma22 Vmp1 Wdr55 Zbtb16 Zdhhc9 Zfp36l1 Zg16

Down-regulated or lower (130):
Adprm, Th, Otud7b, Mtif2, Myt1, Cstf3, Chek1, Gpx2, Lias, Trappc3, Nkx2-2, Rasd1, Ambp, Tcf25, Tgds, Btrc, Phf13, Dynll2, Ddit3, Hdhd5, Samd4b, Rnf181, Sqstm1, Uba5, Edem2,
Rcbtb1, Tbce, Pdx1, Tspyl4, Kyat3, Meg3, Maged1, Apba3, Hspa1a, Cenpa, Tk2, Fam151a, Pard6a, Coq10a, Commd4, Sirt3, Etv1, Rundc3a, Cars1, Safb, Eno2, Trafd1, Elof1, Mdm2, Cacnb3,
Slc12a7, Pef1, Gmppb, Cbx6, Naga, Abcd4, Hspa4l, Ahi1, Ntf3, Drap1, Zmynd8, Ddx5, Slc35b1, Inpp5j, Pura, Dio1, Cox6a2, Arfgap3, Tle5, Stx5a, Arhgef5, Myh14, Klhl9, Ip6k1, Araf,
Ppox, Stx18, Yipf5, Siah2, Acin1, Pdxdc1, Gnpda1, Ergic3, Mapre3, Elmod3, Tmprss2, Fhdc1, Nek1, Ccdc28b, Mx1, Aox1, Mthfr, Epcam, H3c2, Pck2, Uba3, Pla2g6, Armcx2, Gtf3c1, Eri2,
Eml5, Flcn, Pik3r2, Slc22a17, Mroh1, Cuedc1, Stk11ip, Htatip2, Pbx2, Pabpn1, Apbb1, Cd99, Snd1, Slc4a3, Tmub2, Hspa1b, Parg, Ppm1b, Nit1, Eef1a2, Creld2, Prrg2, Dpm3, Ift20, Mbd6,
Dcx, Ptprn, Rabepk, Spp1, Frmd5

Gene set: MYC ACTIVATION MOUSE GSE4356 CREEDSID GENE 750
Study: GSE4356
